Organism: Homo sapiens
Source: Harmonizome dataset Tahoe Therapeutics Tahoe 100M Perturbation Atlas
Set type: drug perturbation
Association: gene-drug perturbation associations by differential expression of gene following drug perturbation
Measurement: gene expression by RNA-seq

Increased expression (100):
- NDRG1 (N-myc downstream regulated 1)
- MT2A (metallothionein 2A)
- ERO1A (endoplasmic reticulum oxidoreductase 1 alpha)
- PRRC2C (proline rich coiled-coil 2C)
- ERRFI1 (ERBB receptor feedback inhibitor 1)
- GPRC5A (G protein-coupled receptor class C group 5 member A)
- FAM13A (family with sequence similarity 13 member A)
- IGFBP3 (insulin like growth factor binding protein 3)
- LAMC2 (laminin subunit gamma 2)
- MKI67 (marker of proliferation Ki-67)
- PDE4D (phosphodiesterase 4D)
- EGFR (epidermal growth factor receptor)
- PTPN12 (protein tyrosine phosphatase non-receptor type 12)
- ARRDC3 (arrestin domain containing 3)
- GCLC (glutamate-cysteine ligase catalytic subunit)
- CYP24A1 (cytochrome P450 family 24 subfamily A member 1)
- LDHA (lactate dehydrogenase A)
- GBE1 (1,4-alpha-glucan branching enzyme 1)
- CEACAM6 (CEA cell adhesion molecule 6)
- ANKRD12 (ankyrin repeat domain 12)
- KRT18 (keratin 18)
- ZMYND8 (zinc finger MYND-type containing 8)
- ACSL3 (acyl-CoA synthetase long chain family member 3)
- DSPP (dentin sialophosphoprotein)
- P4HA1 (prolyl 4-hydroxylase subunit alpha 1)
- NFAT5 (nuclear factor of activated T cells 5)
- BIRC3 (baculoviral IAP repeat containing 3)
- PKM (pyruvate kinase M1/2)
- FLNB (filamin B)
- MCL1 (MCL1 apoptosis regulator, BCL2 family member)
- NGLY1 (N-glycanase 1)
- RNF149 (ring finger protein 149)
- ACBD3 (acyl-CoA binding domain containing 3)
- ELF3 (E74 like ETS transcription factor 3)
- PTPRJ (protein tyrosine phosphatase receptor type J)
- KTN1 (kinectin 1)
- UBA6 (ubiquitin like modifier activating enzyme 6)
- CES1 (carboxylesterase 1)
- LOC112694756 (uncharaterized LOC112694756)
- ACTR3 (actin related protein 3)
- RPS4X (ribosomal protein S4 X-linked)
- KDM2A (lysine demethylase 2A)
- ESYT2 (extended synaptotagmin 2)
- ZNF292 (zinc finger protein 292)
- STAT3 (signal transducer and activator of transcription 3)
- CPE (carboxypeptidase E)
- APP (amyloid beta precursor protein)
- PITPNC1 (phosphatidylinositol transfer protein cytoplasmic 1)
- CAV1 (caveolin 1)
- KMT2E (lysine methyltransferase 2E (inactive))
- PABPC1 (poly(A) binding protein cytoplasmic 1)
- AKAP12 (A-kinase anchoring protein 12)
- KMT5B (lysine methyltransferase 5B)
- ENO1 (enolase 1)
- YWHAZ (tyrosine 3-monooxygenase/tryptophan 5-monooxygenase activation protein zeta)
- NRIP1 (nuclear receptor interacting protein 1)
- RNF145 (ring finger protein 145)
- ACTR2 (actin related protein 2)
- TPM3 (tropomyosin 3)
- HSP90AB1 (heat shock protein 90 alpha family class B member 1)
- EIF2AK2 (eukaryotic translation initiation factor 2 alpha kinase 2)
- CSNK1A1 (casein kinase 1 alpha 1)
- PLOD2 (procollagen-lysine,2-oxoglutarate 5-dioxygenase 2)
- CLTC (clathrin heavy chain)
- CXCL8 (C-X-C motif chemokine ligand 8)
- MARK3 (microtubule affinity regulating kinase 3)
- ANXA5 (annexin A5)
- PCBP2 (poly(rC) binding protein 2)
- MACF1 (microtubule actin crosslinking factor 1)
- PLAUR (plasminogen activator, urokinase receptor)
- IFI6 (interferon alpha inducible protein 6)
- CYTH1 (cytohesin 1)
- S100A6 (S100 calcium binding protein A6)
- ESRP1 (epithelial splicing regulatory protein 1)
- MXI1 (MAX interactor 1, dimerization protein)
- LANCL2 (LanC like glutathione S-transferase 2)
- YAP1 (Yes1 associated transcriptional regulator)
- CTNND1 (catenin delta 1)
- WDR45B (WD repeat domain 45B)
- RABGEF1 (RAB guanine nucleotide exchange factor 1)
- ATP1A4 (ATPase Na+/K+ transporting subunit alpha 4)
- SBF2 (SET binding factor 2)
- GOLGA4 (golgin A4)
- KMT2D (lysine methyltransferase 2D)
- ATP1B1 (ATPase Na+/K+ transporting subunit beta 1)
- SREBF2 (sterol regulatory element binding transcription factor 2)
- FBXL5 (F-box and leucine rich repeat protein 5)
- SLC25A37 (solute carrier family 25 member 37)
- RIOK3 (RIO kinase 3)
- BAIAP2L1 (BAR/IMD domain containing adaptor protein 2 like 1)
- S100A10 (S100 calcium binding protein A10)
- MSN (moesin)
- SFTPA2 (surfactant protein A2)
- NAMPT (nicotinamide phosphoribosyltransferase)
- RBPJ (recombination signal binding protein for immunoglobulin kappa J region)
- HUWE1 (HECT, UBA and WWE domain containing E3 ubiquitin protein ligase 1)
- TBC1D8 (TBC1 domain family member 8)
- CAP1 (cyclase associated actin cytoskeleton regulatory protein 1)
- PPP2R2A (protein phosphatase 2 regulatory subunit Balpha)
- RNF213 (ring finger protein 213)

Decreased expression (100):
H1-0, GAPDH, INTS6, ARIH1, FTL, LMO7, MYOF, TPT1, GRAMD1B, ASPH, ANXA2, NABP1, HSPA5, PTPRM, HOMER1, SLTM, DDX17, ZSWIM6, RPLP0, LRP12, SEMA3C, SRGAP1, NR4A1, RPS24, SMYD3,
DSCAM, ACTG1, EGR1, LRBA, IER3, SAMD4A, VOPP1, GM2A, TRAPPC9, DNAJC3, LGALS12, SLC7A11, TXNRD1, BMAL2, EXT1, CD55, SPDYA, PHLDA1, HBP1, DDX5, BLZF1, ANKLE2, MYO5B, MAP7, AEBP2,
UGGT2, RERE, SLC5A3, RAB7A, NBEAL1, RPS3, TPTEP2-CSNK1E, UGDH, SIK3, RIMS2, NR4A3, TMSB10, AGO2, XRRA1, CCSER1, PIK3R3, PHLDB2, GOLGB1, USP9X, DYRK1A, TAS2R14, OSMR, KIAA1328, SHANK2, MAML3,
ABL2, FOSB, BTG1, TMEM184B, NSUN6, EMP1, HNRNPH1, LARP1B, EIF1, CYSTM1, RALGAPA1, CATSPERB, NUFIP2, ATP1B3, PPP1R10, LRRC23, ANKRD37, HDLBP, SP100, RBM39, FBXL17, DENND4A, ADAM32, FOS, RUNX1

Set: Malotilate_NCI-H1573
Malotilate perturbation in NCI-H1573 cell line (Tahoe Therapeutics)
